Organism: Homo sapiens
Source: BioGRID ORCS
Library: Human CRISPR Library v.1.1 (CRISPRn, knockout, Cas9)
Format: Pool, negative selection
Genes scored: 17995
Analysis: BAGEL
Hit criterion: Score.1 (Bayes Factor) > 0.0
Study: Behan FM (2019), PMID 30971826

Hits (900):
RPS18, RPL17, EEF1A1, MED4, DNM2, RBM17, HSPE1, BCL2L2-PABPN1, NPIPA5, SRSF3, PHB2, CKAP5, PUF60, EIF4A3, QARS1, LCE1E, RPSA, RPL13, PSMA2, PSMB6, RPS23, CTDP1, RPL23, SNRNP200, SUPT5H,
KRAS, THOC2, RPS15A, ADAR, ABCE1, POLR2F, BANF1, XAB2, UBL5, SRP54, SPC25, SNRPG, SNRPF, SNRPE, SNRPD3, SNRPA1, SMU1, PRELID3B, SF3B5, SARS1, RPS8, RPS28, RPS15, RPS14, RPL5,
RPL37A, RPL34, RPL32, RPL15, RGPD6, RAN, PSMC3, PSMB3, PSMA6, PRPF38A, PPIAL4G, POLR2B, POLR2A, PHF5A, PHB1, NUTF2, SNU13, KIF11, FAM86B1, ERH, CDK1, CDC27, RPS3, RPS4X, MED6,
ATP6V0C, MAT2A, RPL8, SPC24, EIF3F, COPB1, RPL11, VCP, HMGCS1, PLK1, EEF2, RPS19, EIF3A, RPL22, ANAPC1, RPL3, RBMXL1, RPS12, CSE1L, RAD51, GPN1, POLR1F, WEE1, DHDDS, YRDC,
COPB2, SF3B6, YARS1, CRNKL1, CENPM, RANGAP1, LSM5, DTL, PSMA3, EIF3B, UBE2I, NCBP2, RPL19, HINFP, FAU, CCNA2, RRM1, RPA1, ECD, RPL18A, RPS7, AQR, GTPBP4, POLR2C, VPS28,
RPA3, ALYREF, SF3B3, TOP2A, LSM3, UBA52, POLR2K, GSPT1, RUVBL2, PRELID1, RRN3, GINS1, INTS11, RPS11, ANAPC10, SBDS, RPLP1, COPZ1, HSPA9, SF1, POLD1, ESPL1, LSM2, RBX1, PSMA7,
MED20, MED11, RPL7A, RPL31, TIMM13, EIF4A1, PCNA, IMP3, INCENP, AURKB, SNRPD1, PRPF31, LSM4, CIAO3, IGBP1, USP39, EIF2B4, RPL23A, NUP160, RPS21, KIN, RPL13A, SF3A3, DDX56, XRCC6,
DDB1, CNOT3, HAUS1, HNRNPK, LSM7, TONSL, CLP1, CDC7, FBXW11, H2BC3, RPL36, VPS25, POLR2G, POLR1B, XPO1, RPL30, H2BC7, PSMA5, RPS16, PRPF8, SRSF7, H2BC15, VDAC1, NSF, RBMX,
PFDN6, CDC16, RPA2, RPL27A, DDX18, PSMB1, RPL21, NAPA, SNRNP25, RPL10A, DNMT1, ATP6V1A, CCND1, SRSF1, NUF2, SS18L2, U2AF1, PAFAH1B1, TAF6, DNAJC11, CARS1, CCT8, BRF2, PRPF19, NUS1,
RACGAP1, EIF3D, RHEB, EFTUD2, DONSON, ANKLE2, MAD2L1, TCP1, DDX54, CDC20, FBXO5, HNRNPH1, CDC23, ATP6V1B2, NUP133, RPS24, SNRNP35, UTP15, TUBG1, NARS1, RPL6, POLR2H, PPIL2, YKT6, CCT6A,
NIFK, DDX21, WDR43, ALG1L1P, USP17L5, UBTF, RPL26, TOPBP1, AARS1, ABCB7, TRMT112, MED31, EEF1B2, NAA50, CENPW, NOP58, NEDD1, UFD1, DDX47, GGTLC2, EIF3G, DTYMK, WDR33, GTF2B, ORC6,
CCT4, RPS13, TSR2, YBX1, SLU7, RPL7, POLR3B, CHMP2A, RPLP0, NCBP1, DARS1, KAT8, POLR3A, KARS1, 729574, TERF1, HNRNPL, DYNC1I2, SDE2, SNW1, CENPC, PSMB2, DHX8, SEC13, PLK4,
MTREX, RPS27A, DHX9, MDN1, CHEK1, PREB, TUBGCP4, PSMD6, ERCC3, COPA, RSL1D1, TXNL4A, PPAN, PSMA1, TSG101, CDC123, TRAPPC8, NRF1, PSMD2, NAT10, TANGO6, NIP7, MED14, MZT1, SUPT16H,
POLR2D, DIMT1, EXOSC6, PSMB4, ALG11, CENPK, POLR2E, BIRC5, UPF1, MIS12, SNRPD2, EIF2B5, TUT1, EPRS1, CDK4, ATP6V1H, RPS9, RPL18, WARS1, CHMP6, RPS5, NAA38, PPIA, SMC4, PSMC6,
PPAT, PGAM4, DHX15, PHAX, POTEM, RABL2A, ETF1, CCNK, CDT1, EIF4E, AKIRIN2, UPF2, PRPF38B, VARS1, POMP, INTS9, MED22, RPL14, LTO1, ATP6V1E1, SRSF2, MED28, IFITM3, USPL1, BNIP3,
NUDT21, MFAP1, PSMB7, TFIP11, PSMD3, ATP2A2, RNGTT, ATP6V0D1, PCBP2, MAGOH, EIF1AX, YJU2, CDC25B, RPL36A, U2AF2, SKP1, BUD23, HEATR1, ATP6V1D, COPG1, HAUS6, SF3A2, DYNC1H1, VCY, CCT3,
MARS1, PPWD1, TBC1D3F, POLA2, UBA1, RPL4, POLR2L, ZNF705D, PRAMEF6, MAK16, DDX39B, RBM14, SAMM50, PAM16, POLR2I, RPTOR, CPSF3, PFDN2, PDCD11, BYSL, RHOQ, GTF2E2, RACK1, POLE, EWSR1,
SUPT6H, PSMD11, EIF2S3, BUD31, MASTL, KIF23, GOSR2, NRDE2, RPL35, DBF4, KCMF1, RPL12, SRP19, NSL1, GARS1, TARS1, RCL1, CDC45, EIF2B2, KPNB1, SSU72, PRPF4, GPN2, PLRG1, GTF2F2,
CDK9, VCX2, CENPN, UBR4, SF3A1, SEC61A1, CPSF6, ARCN1, ATP1A1, THOC5, H3C13, CHAF1B, NMD3, ATP6V1G1, POLR1A, LCE5A, LTV1, EIF3I, NVL, BRF1, DHX37, H2BC9, CDC5L, PSMA4, TTK,
PWP1, TUBGCP2, POLR3F, SYF2, NSA2, GMPS, TACC3, TICRR, RPAP1, KRTAP9-4, EIF2S1, RNPC3, USP5, LARS1, MMS22L, EFL1, EIF2B3, CRCT1, PNO1, GBF1, DDX41, PRAMEF7, RRM2, INTS4, SMNDC1,
SFPQ, RASA4, SUGP1, HAUS7, FAM32A, CCT7, SEC61G, CCT2, UXT, GAK, BUB3, TUBGCP3, LDHA, RPP38, PPP1R10, KNL1, MYC, WDR82, WBP1, KRTAP5-11, POLR1C, SRBD1, AHCTF1, DYNLRB1, NUP88,
ETFRF1, PSMD14, PRPF40A, NCAPH2, PRC1, PPP1R8, EIF2S2, TUBGCP6, RBBP6, TUBA1C, H2AC14, CDC73, RPS6, RFPL4AL1, RSL24D1, DHFR2, SNRNP70, SAP30BP, CHERP, TAFAZZIN, CDC37, H2BC4, CHAF1A, TFRC, GNL3,
DNAJC8, CTR9, SPDL1, DUT, POP5, ATP6V1F, H2AC16, NOP56, SF3B2, GTF2A2, RBBP8, HNRNPU, WDR70, UTP6, H2AC15, URI1, TRAPPC3, RMP64, RNF4, PRAC1, UTP20, RAP1B, BCLAF1, NLE1, ESS2,
SLC35B1, PTTG1, GTF2F1, AFG3L2, MEPCE, PCYT1A, RPL27, BRIX1, INTS7, UGT1A7, SPOUT1, PES1, POLA1, SDAD1, EIF3M, MCM7, RRP7A, HAUS3, NOL12, GMNN, PPIL4, AMY1B, KRTAP5-6, RPS2, RAD51C,
GTF3A, RPS25, HNRNPC, RIOK2, PISD, PLGLB2, THOC3, RBM25, EXOSC3, FARSA, EIF1AD, KRTAP4-11, AP2S1, RPL38, SNRNP27, WDR7, KRTAP5-10, SLC25A38, SENP6, DUXA, DDX10, LLPH, CSTF3, EIF1, HCFC1,
RPLP2, CLTC, ADSS2, TIMELESS, DHFR, INTS2, WDR12, PRPF18, EIF3CL, CDC40, XRCC5, LCE1F, DBR1, CDK2, ANGPTL5, PWP2, RRP12, CPSF2, MED21, MCRS1, RPL7L1, POTEJ, ARMC7, RFC4, NOP16,
NEDD8, WDR3, RPL35A, WTAP, MAX, ELOC, PRR13, OTOP1, PCF11, FCF1, TBL3, SGO1, NUP155, GOLGA6A, SMC2, LAS1L, ABHD17A, HAUS4, DSCR4, NUDC, CWC22, CFAP298, IK, WDR75, HMGA1,
ABCF1, ZNF335, CDK11A, DHX16, PGD, AP2M1, SLC4A7, RPF1, PDCD7, HMGCR, BRD4, MED17, VCX, NDUFC2-KCTD14, PDRG1, STRAP, NOL10, PARL, NUDT4, RPS10, ATP6AP1, CCNH, TNPO3, EXOSC9, RBBP4,
ANAPC2, UBA2, NUCLEOLIN, H2AJ, ALG10, KANSL2, UBB, EIF3C, CMC1, MED18, NOB1, BCAS2, TIMM44, RBM48, SAE1, LSM11, TAF10, PSMD1, SACM1L, ZNG1C, PAG1, RPL37, SYMPK, RRP9, RAB10,
PTPN20, POLR3E, ATP5MG, RRP1, BMS1, AAMP, CDK7, HAUS5, CHCHD4, H3C14, ATP6V1C1, NDC80, ISY1, SCFD1, ACTR2, TRIM49D1, SMC3, ORC1, PTTG2, DSN1, KRTAP4-4, ANAPC5, IER3IP1, RTF2, MCM3AP,
CDC6, CDC42, RNPS1, TRRAP, NSMCE4A, VPS18, TOMM40, KMT5A, ISY1-RAB43, ATP6V0B, NCAPH, NRBP1, NOC2L, COPS6, PSMC2, COPS5, RPAP2, TTC1, DDX46, YAE1, THAP5, GPN3, DDX49, TXN, SRRT,
BUB1, SMC1A, ZNG1A, INTS3, GABPA, CACTIN, TRNT1, POP1, TMEM183A, RRS1, PRPF6, BUB1B, RRP15, PRP4K, CTAG1B, NUP85, STK3, PSMC1, LCE1A, USP10, MAD2L2, MED27, HAUS8, EXOSC7, NUTM2F,
NSMCE3, BAK1, ZNF407, COPS2, ADH5, NIT2, NKX2-1, MCM5, MT1E, PSMD13, POLD2, SLBP, YWHAZ, ANAPC11, UBE2M, GTF2H1, VNN2, CENPT, ACTL6A, BANP, SKA3, SNAP23, TRAPPC5, DEFB103B, MPHOSPH10,
MED30, NUP50, BRPF1, LIN52, CENPE, SCD, EXOSC8, SOFU1, FTSJ3, H2BC13, BET1, PSMD12, AQP7, PPP1R12A, IRAG2, OCIAD1, NHERF4, NCAPG, IFNL2, HMGN5, GNL3L, KRR1, EIF4G1, MCM10, PF4,
ACTG1, NOL7, KAT5, WDR46, WDR36, CRCP, MED10, TLK2, H2BC11, ASCC3, METTL14, LIN9, MED9, PRR23D1, ZNF492, CCT5, SVBP, DNAJC17, FARSB, MRPL34, DDX5, CRIPTO, HUWE1, PABPN1, POU5F1B,
TRAPPC2, TAF1, NUP205, RAD21, VTI1B, POLE2, PSAT1, ACTR10, SLC39A7, GTF2E1, POLR3G, KRTAP21-1, TRA2B, TMA7, PCID2, TAS2R46, VOPP1, ARL2, RUVBL1, MED29, RAMAC, RFC5, MCM2, WDR18, SEM1

Screen: Cell-essential genes in NCI-H358
Genes with a Scaled Bayesian Factor (BF) greater than 0 were identified as fitness genes (hits) for this cell line in this CRISPR screen. The modified BAGEL analysis computed gene-level BFs by the sgRNAs by averaging them instead of summing them. A 5% FDR threshold was used.
Cells: NCI-H358 (Non-Small Cell Lung Cancer Cell Line)
Setup: Timecourse, 14 Days
Phenotype: cell proliferation
